# LJP006 HME1 24H-canertinib-3.33

Organism: Homo sapiens
Source: Enrichr library LINCS L1000 Chem Pert
Set type: genes differentially expressed after treatment with a drug or compound
Resource: https://clue.io/

Up-regulated or higher (80):
ABCC1, ABHD4, ACKR3, AKR1C1, AKR1C2, AKR1C3, ALDH1A1, ALDH2, ALDOC, AQP3, ASNS, ASS1, ATF3, BST2, BTG1, C6orf62, CCPG1, CDHR1, CEBPD, CFD, CFTR, CLDN3, CLU, CRYAB, CTSD,
CXCR4, CYP1B1, DNAJB2, ENO2, EPHX1, FTH1, GAA, GDF15, GRN, GSE1, HMOX1, HOMER2, HSPA6, ID3, IDS, IFI30, IFI6, IFITM1, IGFBP5, JUND, KLF4, MARCHF6, MXI1, NDRG1, NEAT1,
NFIL3, NUPR1, PAN2, PDCD4, PHGDH, PLCB4, PROM1, PSAP, PSAT1, QPRT, RARRES1, RBP1, RCBTB2, RHOBTB3, RPL31, SEC22B, SERINC5, SH3BGRL, SIDT2, SLC7A11, SMAD6, SNHG32, SQSTM1, SULT1A1, TAPBPL,
TNFSF10, TP53, TPP1, TSC22D3, TXNRD1

Down-regulated or lower (50):
- A2M (alpha-2-macroglobulin)
- AREG (amphiregulin)
- ARHGAP29 (Rho GTPase activating protein 29)
- ARHGDIB (Rho GDP dissociation inhibitor beta)
- AURKA (aurora kinase A)
- AURKB (aurora kinase B)
- BIRC5 (baculoviral IAP repeat containing 5)
- CCL19 (C-C motif chemokine ligand 19)
- CRIM1 (cysteine rich transmembrane BMP regulator 1)
- CXCL9 (C-X-C motif chemokine ligand 9)
- DKK1 (dickkopf Wnt signaling pathway inhibitor 1)
- DUSP6 (dual specificity phosphatase 6)
- ELK3 (ETS transcription factor ELK3)
- ENOPH1 (enolase-phosphatase 1)
- FAM3C (FAM3 metabolism regulating signaling molecule C)
- GALNT3 (polypeptide N-acetylgalactosaminyltransferase 3)
- GPM6B (glycoprotein M6B)
- H2AX (H2A.X variant histone)
- HOPX (HOP homeobox)
- HPGD (15-hydroxyprostaglandin dehydrogenase)
- IDI1 (isopentenyl-diphosphate delta isomerase 1)
- IL1B (interleukin 1 beta)
- ITGB5 (integrin subunit beta 5)
- LRIG1 (leucine rich repeats and immunoglobulin like domains 1)
- MAP4K4 (mitogen-activated protein kinase kinase kinase kinase 4)
- MARCKSL1 (MARCKS like 1)
- MMP9 (matrix metallopeptidase 9)
- MYCBP (MYC binding protein)
- NID1 (nidogen 1)
- NRP1 (neuropilin 1)
- NT5E (5'-nucleotidase ecto)
- PLAT (plasminogen activator, tissue type)
- PLAU (plasminogen activator, urokinase)
- PLS3 (plastin 3)
- POLR2L (RNA polymerase II, I and III subunit L)
- PSMD2 (proteasome 26S subunit ubiquitin receptor, non-ATPase 2)
- RFTN1 (raftlin, lipid raft linker 1)
- RGS5 (regulator of G protein signaling 5)
- RRM2 (ribonucleotide reductase regulatory subunit M2)
- SERPINB2 (serpin family B member 2)
- SFRP1 (secreted frizzled related protein 1)
- SPARC (secreted protein acidic and cysteine rich)
- TGFBR2 (transforming growth factor beta receptor 2)
- TM4SF1 (transmembrane 4 L six family member 1)
- TNC (tenascin C)
- TUBB2A (tubulin beta 2A class IIa)
- UAP1 (UDP-N-acetylglucosamine pyrophosphorylase 1)
- UBE2J1 (ubiquitin conjugating enzyme E2 J1)
- UPP1 (uridine phosphorylase 1)
- ZWINT (ZW10 interacting kinetochore protein)
